Organism: Homo sapiens
Source: Harmonizome dataset LINCS L1000 CMAP Signatures of Differentially Expressed Genes for Small Molecules
Set type: small molecule perturbation
Association: gene-small molecule associations by differential expression of gene following small molecule perturbation
Measurement: gene expression by L1000 assay

Increased expression (32):
- 1060P11.3
- ABAT (4-aminobutyrate aminotransferase)
- ATP1B1 (ATPase Na+/K+ transporting subunit beta 1)
- CAPG (capping actin protein, gelsolin like)
- CDH13 (cadherin 13)
- CEBPA (CCAAT enhancer binding protein alpha)
- CETN2 (centrin 2)
- CHRDL1 (chordin like 1)
- CTSH (cathepsin H)
- EDNRA (endothelin receptor type A)
- EFNB2 (ephrin B2)
- FN1 (fibronectin 1)
- H2AC6 (H2A clustered histone 6)
- H2BC12 (H2B clustered histone 12)
- H2BC21 (H2B clustered histone 21)
- HLA-DQA1 (major histocompatibility complex, class II, DQ alpha 1)
- IL17RB (interleukin 17 receptor B)
- IRF8 (interferon regulatory factor 8)
- JUN (Jun proto-oncogene, AP-1 transcription factor subunit)
- LAMP5 (lysosome associated membrane protein 5)
- MAN1A1 (mannosidase alpha class 1A member 1)
- NEBL (nebulette)
- NOTCH1 (notch receptor 1)
- NRIP3 (nuclear receptor interacting protein 3)
- PAPSS2 (3'-phosphoadenosine 5'-phosphosulfate synthase 2)
- PCP4 (Purkinje cell protein 4)
- PRUNE2 (prune homolog 2 with BCH domain)
- RUBCNL (rubicon like autophagy enhancer)
- SDC2 (syndecan 2)
- SPINT2 (serine peptidase inhibitor, Kunitz type 2)
- TSC22D1 (TSC22 domain family member 1)
- TXNIP (thioredoxin interacting protein)

Decreased expression (27):
- FBLN1 (fibulin 1)
- HES1 (hes family bHLH transcription factor 1)
- LY6E (lymphocyte antigen 6 family member E)
- AKR1B1 (aldo-keto reductase family 1 member B)
- SYNJ2 (synaptojanin 2)
- TNFRSF1A (TNF receptor superfamily member 1A)
- CLC (Charcot-Leyden crystal galectin)
- NUP50 (nucleoporin 50)
- RTN2 (reticulon 2)
- FSCN1 (fascin actin-bundling protein 1)
- NIBAN1 (niban apoptosis regulator 1)
- GBP2 (guanylate binding protein 2)
- HMOX1 (heme oxygenase 1)
- SUV39H1 (SUV39H1 histone lysine methyltransferase)
- ABHD4 (abhydrolase domain containing 4, N-acyl phospholipase B)
- DUSP4 (dual specificity phosphatase 4)
- SLAMF7 (SLAM family member 7)
- SPARC (secreted protein acidic and cysteine rich)
- TFPI2 (tissue factor pathway inhibitor 2)
- LPAR1 (lysophosphatidic acid receptor 1)
- CEBPD (CCAAT enhancer binding protein delta)
- MFAP4 (microfibril associated protein 4)
- KRT15 (keratin 15)
- PPBP (pro-platelet basic protein)
- COCH (cochlin)
- UBE2C (ubiquitin conjugating enzyme E2 C)
- KRT13 (keratin 13)

Set: BRD-K64890080_BI-2536_BT20_3_h_1.11_um
